# Prc2 Antagonizes Gtl2-Rian-Mirg Locus GSE58414 2

Organism: Mus musculus
Source: Enrichr library RNAseq Automatic GEO Signatures Mouse
Set type: genes differentially expressed between conditions of a GEO RNA-seq study

Up-regulated or higher (250):
2210409E12Rik, 5730507C01Rik, Acp3, Acsm4, Adamts9, Adgrg6, Afm, Ak4, Alox12e, Alpl, Ank, Apoa2, Apob, Aqp8, Asxl3, Atp6v0a4, Atrx, AU015836, AU022751, Barx1, BC049730, BC067074, Bmi1, Btg3, C1galt1,
Cables1, Calcoco2, Capza1, Ccnd2, Cdc50b, Cdkn1c, Cdkn2a, Chdh, Chrna6, Crisp1, Crym, Cxcl14, Dab2, Dazl, Ddx4, Dgat2, Dio3, Dmrt3, Dnajc6, Dpp4, Dppa3, Dpysl3, Dpysl5, Dsg2, Eif2s2,
Elfn1, Elobl, Elovl6, Emp1, Emx1, Epas1, Epcam, Esx1, Fam240b, Fgf10, Flg, Fhl1, Foxa1, Foxd1, Foxg1, Foxq1, Frem2, Frmd6, Galnt6, Gata4, Gata6, Gc, Ggct, Gjb3, Gm10401,
Gm11224, Gm13394, Gm15421, Gm16867, Gm17177, Gm17782, Gm21451, Gm4222, Gm45194, Gm5709, Gm8540, Gm8615, Gm8778, Gm9791, Gng12, Gpa33, Gpx2, Grb10, Grik3, Gsto1, H2-T3, H2-T5, Hal, Hand2, Hao1,
Hcn1, Hdgfl3, Hectd1, Homer2, Hoxa10, Hoxa11, Hoxa13, Hoxa7, Hoxb13, Hoxc11, Hoxd10, Hoxd11, Hoxd13, Hoxd8, Hoxd9, Hrnr, Hspe1-ps6, Htra1, Id4, Islr2, Kcnd3, Kctd12b, Khdc3, Klf4, Klhl13,
Kmt2c, Lama1, Lefty2, Lhx2, Tbx1, Lmo1, Mael, Magi1, Mapt, Meis1, Meis2, Met, Mgat3, Msc, Msmp, Ncoa4, Neurog1, Nfatc1, Niban1, Nkx2-4, Nlrp4f, Nod1, Notch4, Nptx2, Nr2f2,
Nrip1, Nrk, Obox6, Olig1, Olig2, Osr2, Parm1, Parp12, Pcsk6, Pde8a, Pdgfra, Pgap6, Pik3r1, Pitx2, Piwil2, Plac9, Plce1, Plekhg1, Plekhh1, Plpp3, Pmaip1, Pou3f2, Psd4, Ptbp3, Ptk2b,
Ptpn13, Rab15, Radil, Raet1e, Rap1gap2, Rbm46, Rcbtb2, Rel, Rex2, Rgcc, Rhox6, Rhox9, Rimklb, Rnf17, Ror2, Rpl21-ps15, Rps3a1, Rptn, Sack1b, Satb2, Serpina3m, Sfrp1, Spp1, Sgpp1, Six1, Six3,
Skida1, Slc25a20, Slc43a3, Slc44a1, Slc4a10, Slc6a1, Slc6a17, Smad7, Sox17, Sox21, Sox7, Srgn, St8sia5, Susd1, Sycp1, Syde2, Syt13, Tagap1, Tbx15, Tbx18, Tbx3, Me1, Tchh, Tcte2, Tenm4,
Tex15, Tex16, Tex19.1, Thbd, Tmeff1, Tmprss11f, Tnfrsf8, Tppp3, Tsc22d1, Ubd, Ube2l6, Vangl1, Vax2, Vcp-rs, Wfdc2, Zbtb10, Zc3hav1, Zfp429, Zfp600, Zfp607b, Zfp991, Zic1, Zic4, Znrf2

Down-regulated or lower (249):
1700010N08Rik 1700030K09Rik 2610005L07Rik A630073D07Rik Aass AC132444.6 AC149090.1 AC152063.15 Acap1 Accsl Adgrl1 Ak3 Amd2 Ankrd10 Anxa11 Aplnr Aprt Arhgap30 Arhgap45 Atox1 Bahcc1 BC064078 Ca2 Calb2 Camkk1
Capza1-ps1 Cars2 Casp3 Cbr1b Ccnb1ip1 Cd59a Cdc42ep4 Ceacam9 Cenpt Ckap2 Cnot8 Col1a1 Col1a2 Cox4i1 Cox8a Cpe Crocc2 Cyb5r1 Cyfip2 Cyp2c69 Cysltr2 D930048N14Rik Ddc Ddx19b Depdc1b
Dmtn Dnah6 Dnajc5g Dpys Edc4 Eed Eif5al3-ps Ell Erdr1x Fbxw9 Fcgbpl1 Fcgr2b Fhod1 Foxp1 Fzd2 Fzd7 Gab1 Gbp2b Get3 Gli1 Gli2 Glod5 Gm10167 Gm10359 Gm10557
GM10715 GM10717 GM10718 GM10719 GM10721 Gm10780 GM10800 GM10801 GM11168 Gm12178 Gm12245 Gm12411 Gm12663 Gm12671 Gm13534 Gm14375 Gm14405 Gm14845 Gm15501 Gm15574 Gm16425 Gm16531 Gm19587 GM20390 Gm21092
Gm2128 GM21738 GM21750 GM21962 Gm26983 Gm28035 Gm28438 Gm28453 Gm29791 Gm3096 Gm3375 Gm42669 Gm4322 Gm45038 Gm4884 Gm5592 Gm5621 Gm5739 Gm6166 Gm6893 Gm6969 Gm7463 Gm8116 Gm8675 Gm8826
Gm9200 Gm9923 Grk1 Gse1 Gsta3 H2ac10 H2ac12 Hck HIST1H2AP Hnf4a Hunk Ier2 Ifit2 Igfbp3 Igsf23 Iigp1 Ikbkb Il33 Inhbb Irag2 Itpa-ps1 Jak3 Kbtbd11 Kctd3 Klf2
Klhl30 Ldb1 Lemd1 Lpar4 Lrriq4 Ltb Man2b1 Map1lc3b Map4k4 Mapkapk3 Mcm3ap Miip Mks1 Ms4a6d Myo3b Myrf Ncan Ndufa12-ps Ndufa13 Ndufb8 Nkx6-3 Nlrp9b Nr1d1 Ntn1 Nuggc
Nup133 Nxf3 Pappa Pdcl2 Pla2g15 Plpbp Pnma5 Pnpla8 Prmt7 Psmb10 Pstpip2 Ptch1 Pttg1 Raet1d Rai1 Rara Rmnd5b RP23-218K15.5 RP23-284K1.5 RP23-9C19.1 RP24-447D19.2 Rpl13 Rpl3-ps1 Rpl34-ps1 Rps13-ps1
Rps15a-ps8 Rps2-ps10 Rps3a3 Rragb Rtl1 Sash1 Scn2b Sfi1 Sfrp4 Slc12a4 Slc28a1 Slc39a8 Slc47a1 Slc5a11 Slc66a2 Slfn10 Smarca5 Smt3h2-ps4 Sntb2 Spg7 Sugp2 Sulf1 Tagap Tango6 Tarbp1
Tdg-ps Tdg-ps2 Tent2-ps1 Thsd7a Tmem151a Tnks Trim11 Trmt1l Tuba4a Unc45b Ushbp1 Usp26 Utrn Vim Vps36 Vwa3b Xkr5 Xkrx Xlr3a Zfp142 Zfp697 Zfp74 Zfp866 Zmat4

Study: GSE58414
